BRD-K49461735
Homo sapiens, Harmonizome dataset LINCS L1000 CMAP Chemical Perturbation Consensus Signatures

Set type: small molecule perturbation
Association: gene-small molecule associations by differential expression of gene following small molecule perturbation
Measurement: gene expression by L1000 assay

Increased expression (248):
CBR1, HSP90B2P, ITGB5, STK25, SPTBN2, ETS2, TUBA4A, SLC3A2, STX1A, HDLBP, OBSL1, NUP62, GNB1, UCHL1, TFAP2A, ZBTB7B, MEX3D, PRKD2, PLEKHM2, DBNDD1, MEF2D, RAB11FIP5, GSTM2, ACTN1, TALDO1,
SYMPK, RAD9A, RFC2, HSPA1A, SBF1, PLEC, MARK2, TBC1D1, LIG1, EIF4H, TOP6BL, IMPA2, CRLF1, RUVBL2, THAP4, PILRB, DDIT4, AAMP, FBXL18, CHMP2A, KDM2A, DAZAP1, NOS1AP, LILRA3, TMBIM1,
DPP3, CTNNBIP1, SGSM3, EI24, SLC9D1, IRS2, AMPD2, FTL, DVL1, SERPINE2, SREBF2, INF2, NPIPA1, MVD, ICAM3, KDM5B, NCF1C, FKRP, ZFTRAF1, TMEM151B, CEBPB, RAB3D, DDN, PEA15, QDPR,
SLC7A5, GSTM1, DEAF1, RPS20, PPP1R14B, PLPPR2, NOC2L, CPSF1, PTOV1, ZNF408, FKBP2, EIF3F, SIX5, KLHL21, LRRC8E, GSTP1, DGKD, FEV, CDKN2B, CAPN10, PKD1, NDUFA10, KLC2, LMO1, SPTLC2,
AMBRA1, STK16, OPRK1, RHOD, CDV3, DUSP7, KIAA0513, VEGFB, AKR1B1, MAP3K10, PDGFRB, GTF2IRD1, GIGYF2, CDK2AP2, PPP1R13L, CRY2, SMG5, STIP1, IFNB1, C2CD2L, ARPC1A, HMGA1, SGK2, GMPPA, SLC29A2,
RIC8A, ATG13, PTMA, DSP, PAQR4, TICAM1, FCN1, DUSP8, CHRNE, SPARC, MARK4, FARP2, TELO2, C5AR1, INTS1, RPS27A, DNAAF5, P4HA2, GORASP2, DNAJA4, TSEN34, FAM117A, NDUFV1, FHL3, SND1,
CHST8, BHLHE40, CDC42EP2, HSPBP1, CACYBP, AP5Z1, G6PD, MDH2, RASA4, SART1, TCF4, CD1D, LRFN4, STRN4, KAT5, CAPN1, PRKAR1B, GANAB, CHST15, RIPK4, PSMD1, UCP3, TADA3, NKX2-8, SOX4,
DTX3, SF3B2, DKK3, EIF4EBP1, MYO1E, KLF2, ZNF250, RPN2, DNAJB2, C14orf132, PLXNA2, HOXC13, TNS3, CTSD, CCDC85C, SYNJ2, SH3BP2, SLC7A11, IER5, MFGE8, EPPK1, ARAP1, CDC42BPB, DCX, ADGRE3,
NRSN2, NCAPD2, COPS8, LRRC47, TSC22D3, SEPTIN11, ATG4B, CDC37, ALKBH4, HDAC5, AKAP17A, RRAGA, SF3B4, STX11, KLF8, ADGRE1, SV2A, KPTN, JAK1, VCP, SH3BP4, COL5A2, NCDN, CTRL, CAMK2B,
PPP1R7, NTAN1, SIAH2, PPP1CA, GRINA, U2AF2, RNPEPL1, HSPB1, VPS51, SH3BGRL3, PLAU, PDAP1, YKT6, PRPF31, SUPT5H, EHBP1L1, SERPINH1, HLX, PDXDC1, TUBA4B, LILRB3, CSNK1G2, MEF2C

Decreased expression (253):
DENND1B, TCEAL1, EXOG, HS2ST1, RARRES1, FPGT, TRAPPC13, NAE1, TMEM14A, ZDHHC17, C1GALT1C1, CCL8, HSDL2, PKD1L1-AS1, CRYGB, NIPSNAP3B, TBK1, MEAF6, DHRS7B, COQ3, ZCCHC10, TAF1B, STEAP1B, CYP2U1, FERRY3,
OPA1, C1QA, CPB1, CDC14B, ACAP1, A4GNT, RAB8A, APIP, DNAJC12, DCHS1, HERC3, WWOX, RBBP7, PKNOX2, F8, TST, PHYH, CEACAM3, CD7, NUP107, KAT2B, PEX3, RIMS2, BPNT1, C1QB,
GK3, FGF20, GLOD4, YTHDC2, FBXW4P1, HMGN4, C10orf88, CBLIF, MC2R, TAAR5, STX8, HPSE2, TWF1, HLA-DRB6, CYSLTR2, VLDLR, PROX1, MAN2B1, TMEM131L, SLC27A2, NAT1, CDC7, OXSR1, ZSCAN9, INTS14,
SUOX, YIPF6, TCP10L, ZBED8, ZNF180, ZFYVE16, CTSC, ZMAT5, FAM13B, ZNF23, FKTN, MMP26, MEP1B, BCAP29, ACTR8, GRIA4, TRH, TRIM33, KCNK10, TDG, ZNF14, CRLF3, PLA2G3, SACS, TNMD,
DCPH1, MAP4K1, BBS4, AGA, SCN1A, QTMAN, CLCN5, ATAD5, TMEM165, KISS1, DCAF1, MAPK9, CNTRL, PKDREJ, CKS2, UTP11, C5orf15, FGF12, NUP37, ZNF484, RBX1, GOLIM4, DNAJB14, CTSW, KCTD9,
CCL2, DDX52, GLCE, ZFP30, HMGB3, SCN9A, ZMYM1, PSG1, BCL2L14, DCAF13, SIGLEC1, NOVA1, SLF2, XPA, METTL4, MSH4, PCP4, ENPP4, HCCS, MRPL35, SCN7A, CCR8, GDAP2, NDUFAF4, EIF2S1,
DSCC1, PTPRCAP, CEP295, WNT11, MINPP1, MOB1A, TIMM17A, SERPINB13, NR1H4, IL18R1, HTR3A, CYP17A1, CNR2, GALR1, EIF4E, MAP2K6, ZMYM4, MRS2, MRPL40, PROS1, YOD1, CXCL13, SNX4, ATP8B4, TEX13A,
ESR1, STXBP3, GNG10, SCGB1D1, SLC46A3, LOC100130331, ADGRL3, CENPQ, NPY6RP, TRIAP1, ARHGAP15, BTBD7, NLGN1, LEPROT, GFOD1, KIF15, SUB1, GAA, EOGT, CD209, CYP2A13, ZBTB20, ANGEL2, CD72, FASTKD3,
NIT2, CCT6B, TRMT44, CCNJL, CFB, PLGRKT, IRF9, NSUN6, PRR15L, CLASP2, OPN1SW, LIMS1, FYB1, PHLPP2, CDKL1, H2BC15, ROR2, SMC2, OR1G1, NPVF, OSTM1, CMA1, TDRD1, KIF23, TMX1,
PSG9, IQCH, PIGL, SRPK2, WASHC3, MYLK3, HDAC4, DNAJC16, TASOR, NKG7, LGALS9, PPBPP2, OLFML1, EMILIN2, KPNA3, WNT2B, HLA-DRA, DCUN1D1, APOO, FAM204A, BCAS1, RNASEH2B, CENPX, ACTR6, ABCG2,
SUCLA2, GTPBP8, SBSPON
